Gene set: A549 ANDARINE 100NM 24H
Species: Homo sapiens
Database: Enrichr library Sciplex Drug Perturbation Signatures 2025
Set type: genes differentially expressed after treatment with a drug or compound
Resource: https://jaspar.elixir.no/

Up-regulated or higher (500):
RESF1, PRC1, CEP20, PRR11, SRPK2, HNRNPC, SRPK1, PDPR, TGFBR2, MKI67, RNF10, TGFBR1, ST3GAL2, EEF1D, DNMBP, DSCAM, RUSC2, LYRM4, TP63, KPNA6, LPIN1, CENPF, ARSL, GAPDH, CADM1,
RNF213, RPL27A, PSMD11, RBPMS, CHEK2, SLC39A14, MLLT3, CLASP1, TAX1BP1, NDUFAF8, ATXN7L1, DIAPH1, UBE2E2, HNRNPA2B1, GON4L, KRT8, APLP2, SRBD1, CCDC6, PAPOLA, ACTN1, TNFRSF10A, MSH2, TUBB4B, TBC1D8,
SMARCC1, MAML1, CKAP5, EEF2, SEMA3C, GCLC, RNGTT, MTHFD2, CBX6, IGF2BP1, TTYH3, MEIS2, S100A10, TASP1, PICALM, FKBP15, RPL19, PSMD3, PHF14, ATAD1, CENPA, COPB1, REXO2, TMEM259, ITPK1,
PUM1, CCT6A, LASP1, RARS2, TPM4, ATRX, COX6A1, ANLN, PITPNC1, HSPH1, RYK, SOS1, EREG, DNAJC5, KIF21A, YBX3, TIMM50, CYP24A1, MACROD1, HOOK3, CREBBP, LRP10, PRRC2C, GNPDA1, BZW2,
CDC42EP3, NRIP1, ZFP36L1, PDZD8, ANKS1A, SESN3, SIPA1L3, PMEPA1, SPATS2, MRPS18B, HMGCS1, KTN1, KRT81, DBF4B, MTHFD1L, TUBA1B, KIF18A, MYEOV, NUDCD3, JAK1, ARHGEF3, TPX2, ATG4B, MYCBP2, CIZ1,
LRRC58, PPP1R9A, WDR75, APTX, MYL6, BCAR3, ACOD1, TRAM2, YLPM1, NCOR2, GCLM, TMTC2, ZNF611, IPO7, EXT1, DHDDS, FAM13B, GSPT1, HSP90AA1, TNPO2, AFF1, TGFBI, ANXA1, SLC7A5, TTC7A,
ECHDC2, BAZ2B, DTYMK, GPATCH8, KAT6B, DCAKD, ZNF280D, FASN, INHBB, DAGLB, CUEDC1, IFT54, IARS1, LHFPL2, CADPS2, HDLBP, SETD1B, LAPTM4B, ECPAS, CASTOR2, SGO2, CEP152, HIBADH, SERPINE1, KPNA2,
PLEC, HECTD1, EIF3I, PTPN3, KPNB1, PTGES3, NDFIP1, KIF20B, VARS1, TAGLN2, FTL, DNMT1, PKM, ANKRD33B, USP14, GIT1, SHISA5, CBR1, DERL1, IGF1R, LUZP1, SLC38A1, LAMP1, ZNF827, PSMC4,
ARFGAP3, HDHD3, NHS, DYNC1LI1, PARP6, HUWE1, CANX, TAF3, PFKP, RAB10, ELF3, GATAD2B, PTMS, ANKRD11, HLCS, ACTN4, PLCH1, RAB33B, CCND1, AKT3, PHF21A, ZFAND5, PTK2, TIMELESS, ITGAV,
AKR1C2, MUSK, FBXO34, TUBB, AGPS, DCAF7, DNAJA1, ASAP1, TGIF1, ATXN7, ANXA2, CHRNA5, ZNF43, TRIO, MAP1B, SRRM1, WDR20, TRIM37, PRTG, LMNA, SON, CD81, KMT2A, LSM14A, TRIP12,
PDE4B, PSMA7, GNB1, AFF4, KRT19, PSPH, ALDH3A1, WAPL, KIF2C, CLIP1, POLK, CHD3, UQCRC2, PITRM1, NAA40, DDI2, UGDH, SPECC1, MRTFA, HEATR1, GTF2IRD1, KLF13, ECT2, FLNB, PRDX1,
DEK, CDK5RAP2, RPL37A, DEGS1, VCP, CDK6, NIPBL, ASXL2, EIF4G3, ACER3, SKA2, HSPA4, THRAP3, INVS, TMPRSS4, TXN2, DDB2, ZFC3H1, SFTPA2, RNF115, SMURF1, DYNLL1, GNA11, GSTP1, PA2G4,
GOLPH3, MOSMO, TRNP1, SLC39A6, LMF2, SLC4A2, TTC3, VIM, RPL37, ACTG1, EZH2, MICAL3, SLIT3, SRFBP1, ROCK2, KIF4A, XRCC5, MYBBP1A, PTBP1, UXS1, APBA2, HNF1A, N4BP2, ATP5F1E, UCHL1,
TTI1, CYRIB, GSK3B, DYRK1A, KRIT1, UHRF2, AHNAK2, NR3C1, GCFC2, ADSS2, SLC25A3, BCCIP, VPS53, RC3H1, LARS1, CENPE, RAN, CNOT2, MBNL1, ATXN10, TRIM28, SAMD4B, RNASE1, RPS2, NEDD8,
SERGEF, TALDO1, CA5B, MYO5C, GPX2, IER3, MTMR2, RBMS1, HADHA, ARL6IP1, CDC50A, SLC6A4, SMAD3, PROC, SIK3, CACNA2D1, EEA1, TRIP4, TK1, CAVIN1, ACBD6, NOB1, IQGAP3, MLEC, ZFAND3,
RTN4, NCAPD2, ARFGEF2, ITGB1, TMEM135, DENND5B, HSD17B11, SMARCA5, ENO1, SCLT1, FTSJ3, PRKX, ANP32B, NR2F6, CSRP1, VMP1, NRCAM, MYO1B, NSMCE2, POC5, RBM15, FGD6, SMARCA1, ANP32A, ARHGAP17,
SLC6A6, NAA50, SKIC3, WDR62, ZNF217, PCDH9, PTPRF, GDI2, ATG7, MYH9, RECQL, ARTN, RNF216, KRT18, EIF4B, ERMP1, TOP2A, UBL4A, OPA3, SMG6, TRAK2, ASPM, PRP4K, RILPL1, UPF3A,
RBL1, FBL, YWHAE, LRIF1, RPL39, EFTUD2, PHF20L1, TRAPPC1, PPP6R3, DHCR7, TMOD3, RPRD1A, TPST1, DCTN1, IBTK, TCF12, TAOK1, SMAD6, KDELR1, NAMPT, CPLX2, EIF5B, SLMAP, DCP1A, FTH1,
PPIA, MEGF9, CARD8, UBTF, ACTR2, LARP4, PPFIA1, CLN6, ATG10, MARCHF6, INTS10, MYOF, CCDC88A, SBNO1, YWHAZ, MRC2, WWTR1, TPI1, MORC4, PFN1, SNRPA, H3-3B, ADAR, ERH, TP53BP1,
CCDC92, VPS36, TMLHE, ARFGEF1, KRT7, EIF4G1, CSNK1G3, EYA3, ZRANB3, RPS16, PRPF40A, BAZ1B, ZNF106, XRCC6, ABTB3, SENP1, MTF2, CCT3, LAMA4, TLE1, PRICKLE2, FLNA, PRR12, MSH3, CEP112

Down-regulated or lower (500):
ARHGEF12 EPAS1 GCN1 PRNP CHD1L DLG1 ADD3 BHLHE40 DENND4A FGG KANSL1 RAB27B PPP1R13B UBR1 BRD4 ADAM10 SIPA1L1 RPL13A MYO19 EZR SPAG9 PKN1 GALK2 ARHGAP32 CNTNAP3
RGS20 UBC AK1 ATP2B1 SEPTIN6 PCMTD1 SHLD1 H2AZ2 PARD3B PPM1D PUS7 PTBP3 CAMK2D TFDP2 RPTOR PCNX2 ETV6 RPL12 TKT PTP4A2 LPGAT1 TNS3 TCF25 OPHN1 QTMAN
CCNY TRPC4AP MOK ENSA KIF3B CPEB4 GALNT10 CUX1 SFSWAP CNTN1 IL13RA1 LPP GTF3C4 PATJ COA1 TM4SF4 ARHGAP26 PM20D1 GCC2 PPP2R2A NCOA7 GPHN PPP2R5E ALCAM R3HDM1
FAM20B FNDC3B BRAF SNAP25 MDM2 AP3B1 WDR59 LDHB MON2 MBTD1 SLC23A1 P4HB FCGBP P3H2 SH3RF1 POFUT1 LDLRAD4 PDS5A CACNA1D ZNFX1 RASAL2 FKBP10 MYO10 TACC1 BDP1
LARP1B TBCA FBXO42 NVL AAK1 PHLDB2 FBH1 CDR2 SLC22A3 CTSA LRMDA ABCC3 CDH17 STIL EHBP1 PTPRS TNPO1 PPARG KLHL5 TTL CLASP2 IREB2 ABCC1 SMC1A SLC25A2
TGFBR3 GLG1 UBAP2 UBE4A CEBPZ PPP1R21 LRRC28 TANC2 RPS4X SPG11 JMJD1C STK24 COQ10B YIPF4 ST8SIA4 SUPT6H OSBPL3 DNAAF9 PLCB4 NRG1 DIP2B TNPO3 DOCK5 ATP8B1 TM4SF1
PRKAR1A USP54 NDEL1 PDE8A NRP1 ANK3 SSH2 BABAM2 IARS2 SKIL SCARB1 IMMP2L MUC5AC SYT1 ZNF207 SBF2 TRAP1 SINHCAF CD2AP GRN CPLANE1 TAOK3 SMYD3 RAP1GAP2 MIPOL1
POLR2A HERC4 DDX46 USP3 ABL2 CKAP4 TNRC6A LRP5 KYNU UBE2H ZBTB20 GMDS UBE2K CLU CEACAM6 SOX4 TACC2 PTGS2 AGR2 RALGAPA2 AOPEP NFAT5 JARID2 KLHL20 SERF2
INPP4B CSDE1 MYO18A IP6K2 RPL10A AMIGO2 DAPK1 BCAS1 EAPP ATRN KCNT2 PCBD1 ASPHD1 KMT2C PDSS2 FGA RPLP1 DNAJB14 UBE4B ZFP36L2 SETD5 PTPN12 SLC12A2 CACNG8 DGKG
TTC28 MRPS35 DGKD WWOX SERPINA2 MCU CD46 ABHD2 GDF15 PDE4D NFKBIZ SCAF8 ADCY9 MTHFD1 CNOT4 AKR1C1 TAF4 PAN3 SLC27A4 PSME4 LMBR1 MCPH1 SPATS2L STXBP5 ARL15
ARHGEF28 HSPD1 OSBPL8 PLPP1 LGALS3BP SSH1 RPL34 ANKRD30A DUSP4 LMO7 BTG1 CLTA NR1D2 ZSWIM6 EVA1C BCAS3 NSD3 TLK1 NPEPPS IGF2BP3 PDIA6 PDE10A YWHAQ ATE1 IGBP1
ZMYND8 PCGF5 IFT140 ITGA3 FAM13A DNMT3A KLF5 PIGU FGFR1 SPATA17 RAP1B PROS1 IGFBP4 ATOSA FBXO16 BRIX1 HKDC1 ASCC2 SYMPK NHSL1 PLCXD3 ZMYM2 FILIP1 WWP2 FAM222B
ULK4 SLC39A11 PTPRM SLC7A7 DCLRE1C LUC7L3 MPRIP TMBIM6 ELF2 ANXA4 KIF13B FNBP1 BCL9L FN1 CLMN CEP170 MBTPS1 CNTNAP3B HEATR5B OSBPL10 CHD9 CFLAR LRPPRC EFNA5 SNX25
SMAD2 GRAMD1A CP COP1 LGR4 ROBO1 PKN2 VPS35L NBEA REV1 PCED1B TM4SF20 CATSPERB METTL8 FRMD5 CAMK1D ANKRD36 RAPH1 FOXP1 ANO10 KIFC3 CD151 PBX1 RAPGEF2 MSI2
ALDH7A1 RPL18 GOLM2 RHPN2 HGD ETFA LARP1 SCAPER NFATC3 PDE7B MAML3 TOX4 RBM39 PSEN1 BIRC6 BAIAP2L1 ARHGAP18 DDX50 GPCPD1 RERE DIAPH2 BASP1 AUTS2 WNT7B PTPRK
NAP1L1 LMAN2 PHF3 ENTPD5 UBE2O STT3B LSM12 MKLN1 ATP2A2 CA12 ACACA ZC3H12C RABGAP1L SQSTM1 BTBD9 CAMSAP2 PTGR1 STAG2 THRB NOTCH3 AVL9 SLC38A6 NR2F2 RPS6KC1 NLK
IDE BIRC5 PRDX4 AGAP1 UBE3C HSD17B14 PHLPP1 ZCCHC7 CADM2 MRPS34 RPN1 RNF38 MAP3K13 LARGE1 NSD1 NUP214 BMPR2 RABEP1 CDC42BPA UBASH3B USPL1 EPB41L4A RPS5 TPM2 RBFOX3
MYO1D TATDN1 DCBLD2 TRA2A SF3A3 CSGALNACT1 SEPTIN10 RHOT1 MAP4 ERBB3 FNDC3A BMPR1B ITFG1 RPL30 RPS24 SNX14 TNRC6B ETNK1 SOAT1 GTF2I KANK1 MAPKAP1 USP34 NUP107 RGS17
FAM107B MAST2 PARP4 MGST1 RAB3GAP1 PRKCSH RALGPS2 CLIP2 TXNRD1 TGOLN2 PLAUR MTCL1 KIF13A GFPT1 ARID2 MAP7 TNRC18 CHD8 THSD7A MYADM RPS6KA3 LPIN2 CHPT1 FSTL4 TBK1
MZT2A KANSL3 NDUFV3 AKR1B10 NOSTRIN NLN C2CD5 TRIM66 ZFAND6 CACNB2 PLA2G4A SHANK2 RSBN1L CD44 ST6GAL2 EPS8 RFX2 GULP1 PDE3A RAB1A FGB NUMB CNKSR3 FHIT THSD4
